Organism: Homo sapiens
Source: Enrichr library LINCS L1000 Chem Pert
Set type: genes differentially expressed after treatment with a drug or compound
Resource: https://clue.io/

Up-regulated or higher (86):
- LOX (lysyl oxidase)
- IL6ST (interleukin 6 cytokine family signal transducer)
- ASMTL-AS1 (ASMTL antisense RNA 1)
- ANGPT2 (angiopoietin 2)
- RAB11FIP2 (RAB11 family interacting protein 2)
- ISOC1 (isochorismatase domain containing 1)
- DNMT1 (DNA methyltransferase 1)
- CD7 (CD7 molecule)
- AK2 (adenylate kinase 2)
- BEX4 (brain expressed X-linked 4)
- JUN (Jun proto-oncogene, AP-1 transcription factor subunit)
- HSPG2 (heparan sulfate proteoglycan 2)
- ANKMY1 (ankyrin repeat and MYND domain containing 1)
- PRCP (prolylcarboxypeptidase)
- LSM14A (LSM14A mRNA processing body assembly factor)
- ZWILCH (zwilch kinetochore protein)
- ZXDC (ZXD family zinc finger C)
- CCDC59 (coiled-coil domain containing 59)
- CLIP1 (CAP-Gly domain containing linker protein 1)
- CPN2 (carboxypeptidase N subunit 2)
- CRCP (CGRP receptor component)
- ARID1A (AT-rich interaction domain 1A)
- PRAF2 (PRA1 domain family member 2)
- GJB3 (gap junction protein beta 3)
- EIF1AX (eukaryotic translation initiation factor 1A X-linked)
- DDX31 (DEAD-box helicase 31)
- ADAMTS7 (ADAM metallopeptidase with thrombospondin type 1 motif 7)
- EPOR (erythropoietin receptor)
- RREB1 (ras responsive element binding protein 1)
- AKR1C1 (aldo-keto reductase family 1 member C1)
- IQGAP1 (IQ motif containing GTPase activating protein 1)
- CCL25 (C-C motif chemokine ligand 25)
- ADH5 (alcohol dehydrogenase 5 (class III), chi polypeptide)
- FSD1 (fibronectin type III and SPRY domain containing 1)
- KLHL25 (kelch like family member 25)
- AP2S1 (adaptor related protein complex 2 subunit sigma 1)
- GPC1 (glypican 1)
- SQOR (sulfide quinone oxidoreductase)
- RPA1 (replication protein A1)
- GRID2 (glutamate ionotropic receptor delta type subunit 2)
- BAP1 (BRCA1 associated deubiquitinase 1)
- ARHGAP35 (Rho GTPase activating protein 35)
- IL13RA1 (interleukin 13 receptor subunit alpha 1)
- SYNGR3 (synaptogyrin 3)
- REEP4 (receptor accessory protein 4)
- JPT2 (Jupiter microtubule associated homolog 2)
- ZWINT (ZW10 interacting kinetochore protein)
- TBC1D9 (TBC1 domain family member 9)
- CAPN1 (calpain 1)
- ZKSCAN5 (zinc finger with KRAB and SCAN domains 5)
- NPM1 (nucleophosmin 1)
- ZXDB (zinc finger X-linked duplicated B)
- HOXB8 (homeobox B8)
- NNT (nicotinamide nucleotide transhydrogenase)
- ATP4B (ATPase H+/K+ transporting subunit beta)
- SHB (SH2 domain containing adaptor protein B)
- ANXA11 (annexin A11)
- C1orf35 (chromosome 1 open reading frame 35)
- CYP4F11 (cytochrome P450 family 4 subfamily F member 11)
- APEH (acylaminoacyl-peptide hydrolase)
- CCNB1 (cyclin B1)
- HNRNPA3 (heterogeneous nuclear ribonucleoprotein A3)
- USP7 (ubiquitin specific peptidase 7)
- PDE4DIP (phosphodiesterase 4D interacting protein)
- EPHA3 (EPH receptor A3)
- NPEPL1 (aminopeptidase like 1)
- ISYNA1 (inositol-3-phosphate synthase 1)
- HEMK1 (HemK methyltransferase 1, mitochondrial release factors N(5)-glutamine)
- PKP3 (plakophilin 3)
- WASHC3 (WASH complex subunit 3)
- C11orf71 (chromosome 11 open reading frame 71)
- AGL (amylo-alpha-1,6-glucosidase and 4-alpha-glucanotransferase)
- ANKRA2 (ankyrin repeat family A member 2)
- COX16 (cytochrome c oxidase assembly factor COX16)
- MNAT1 (MNAT1 component of CDK activating kinase)
- ZSWIM1 (zinc finger SWIM-type containing 1)
- DYRK2 (dual specificity tyrosine phosphorylation regulated kinase 2)
- TRIM13 (tripartite motif containing 13)
- CDH3 (cadherin 3)
- UBE2C (ubiquitin conjugating enzyme E2 C)
- KIF5C (kinesin family member 5C)
- FGA (fibrinogen alpha chain)
- ZNF821 (zinc finger protein 821)
- NUSAP1 (nucleolar and spindle associated protein 1)
- GGCX (gamma-glutamyl carboxylase)
- C5 (complement C5)

Down-regulated or lower (61):
AAGAB, ACOT7, APRT, ARL4A, ATF7IP, ATP6V0A1, BAX, BBIP1, BPHL, CACYBP, CD58, CD74, CDH4, CENPM, CEP290, CFAP298, CFP, CLTB, CTNNA1, CTTN, DKC1, DNAJC9, DOCK6, DPF2, EDA,
ERG28, ERN2, FAM50A, FHL1, FZD7, GABRR2, GART, GATD3, GNAS, GNAT1, GRM1, H2BC8, HSPH1, HTR5A, INPP1, KCND2, KLHL22, LDB3, MELK, MTCL1, NGRN, NQO2, OR10J1, OXCT1, PCLAF,
PCM1, PIH1D1, PIK3C3, PLS1, PPP1R12B, PPP1R13L, SATB1, SMNDC1, STK10, STXBP1, ZNF451

Gene set: CPC006 WSUDLCL2 6H-ym-155-0.31
